Vandetanib
Homo sapiens, Enrichr library LINCS L1000 Chem Pert Consensus Sigs

Set type: genes differentially expressed after treatment with a drug or compound
Resource: https://maayanlab.cloud/sigcom-lincs/#/Download

Up-regulated or higher (247):
GPX2, SLC38A6, CFB, CP, DPYSL2, CAPN1, NPC2, MREG, MID1IP1, FASTKD3, G6PD, TMT1A, GNE, ATF1, KRT15, PTN, PCP4, ASS1, CKS2, ABHD4, GPNMB, BARD1, LDLR, NUPR1, ELOVL6,
DAZAP2, PROM1, TF, INSIG1, RAD1, ITGAE, DCK, HMGN3, FADS2, TNFAIP2, CTSD, HMOX1, HSD17B7, CYP51A1, TFPI, AACS, PRKAR2B, SLC15A2, CEACAM6, AKR1C2, PRUNE2, TMEM97, PRDX2, C1RL, IFI30,
GINS2, KLK11, XBP1, AKR1C3, LIPA, IFI44L, SGK1, BNIP3L, VTCN1, SH3BGRL, WDTC1, SLC31A1, MEIS2, ID2, SERPINA1, RAD51AP1, MEIS1, TMEM126B, S100A8, GINS1, DHCR24, LPAR6, COMT, ACSL1, IDH1,
EBP, NTS, PCNA, SC5D, ANKRD49, SREBF1, MSMO1, STS, ERG28, PDGFRL, S100A9, SMPDL3A, SCNN1A, FTH1, LMNB1, PIR, CXCL12, BTG1, MVK, DMXL2, MMP7, IFIT1, CSTB, OIP5, GUCY1B1,
CTSK, TUBA1A, AKR1C1, NMI, PGD, WFDC2, SLC19A2, UQCR10, CETN2, ELF1, GAS1, FOLR1, GSTA4, TRIM2, ASAH1, SCPEP1, NSDHL, SDCBP, PLAAT4, OLFML3, CAT, IDI1, HNMT, MAGED1, IFITM1,
TMEM135, SQSTM1, CDKN1B, COA3, HMGB3, SLC12A2, VAT1, S100A4, ALDOC, DBI, SREBF2, HMGCS1, SRD5A1, ZBED8, ACAT2, HMGCR, LPIN1, ME1, FMR1, LTF, IFI44, APOC1, ACSL3, NEU1, SERPINF1,
NREP, BEX1, ARMCX1, GCHFR, SELENBP1, PLCXD1, LDOC1, EPS8, GABRE, PHGDH, THBS2, S100A11, NR2F2, ADI1, CHP1, ALOX15B, SQLE, LY96, SCD, PELI1, C2CD5, CD9, HPGD, SCGB2A1, TSC22D3,
CLEC7A, NSL1, TRIM29, NQO1, LACTB2, PNPLA3, MAFB, GABRP, NUSAP1, SLC2A6, RDH11, VAV3, MPZL2, APOD, CLU, ACACA, AP5M1, CYB5A, POLE2, LY6E, MVD, NPY1R, EPHX1, ISL1, DPYD,
CYP1B1, ALDH2, CHI3L1, CEMIP, PAPSS2, CENPU, MGAT2, KMO, GSPT2, RAB13, FDPS, LGALS3BP, PCLAF, HTRA1, QPRT, KRT19, RFX5, FABP7, GNPDA1, OAS1, FGG, EFR3A, BPIFA1, SPTSSA, FDFT1,
PKM, GCH1, ECH1, CRABP2, CEACAM5, DOK5, PHYH, FADS1, DDIT4, OXR1, SHMT1, PPP1R3C, TM7SF2, LSS, TECR, FASN, MUC1, CYP4B1, CSTA, MSLN, DHCR7, ATP6V1B2

Down-regulated or lower (247):
TKTL1, F2R, LAMB3, ME2, GLIPR1, ODC1, CD93, NT5E, HSP90B1, BCL2L1, COL4A6, ECI2, ADRB2, CTSW, COL4A1, POFUT2, ZNF395, ID3, MAN2A1, WDR1, STC1, PAICS, F3, GZMH, F2RL1,
GNLY, GOLIM4, TPM2, OGFOD3, SPOCK1, PDE4B, FOSB, TGFA, STK10, PCK1, P2RY14, KLF6, TPM1, MICAL2, CAV2, FHL2, RHOF, SLC26A2, PXN, MYC, EGFR, KLF9, COL15A1, DST, CKB,
PLEK2, NPDC1, STX1A, CDKN1A, COQ8A, MT1H, ALDOB, ALDH1A3, KRT16, MYCBP, SLC16A1, HLTF, CCDC86, NELL2, SH2D2A, MXRA7, CCT7, ADM, MT1E, RUVBL2, SIK1, FHOD3, EIF3I, RRP1B, EPB41L2,
IDO1, CD151, KIF2C, ASAP2, TGFB1I1, RCAN1, THBD, NOLC1, SERPINI1, IMPDH2, FXR1, GZMA, CAP2, PLCG2, PSMF1, P3H2, PMP22, UAP1, CD8A, GALC, CCN2, ELL2, EXOSC5, LAMA3, ADAM28,
CRIM1, SMAD3, SLC39A14, AREG, POSTN, PXDC1, CFAP298, CIRBP, RRP12, KLHDC4, WWTR1, ITGA6, ADCY3, KRT18, MYBL1, SMURF2, FERMT2, TRIB1, NID1, COL18A1, NDRG1, BMP2, CTNNAL1, CCL5, ZEB1,
TUBB2A, PIEZO1, EZR, PODXL, GALNT10, G0S2, DDX21, ANO1, MYRF, ADAM19, LOXL2, CST7, MET, RUNX3, ITGA3, HERC5, SEMA3B, CSNK1E, HSPA2, DIRAS3, TNFRSF12A, KLHL21, DNAJB2, CA2, EIF5B,
DVL1, CCDC68, SERPINE2, KLC1, FSTL1, CLTB, SIRT3, CSGALNACT1, MAGEA3, LAPTM5, FKBP11, TRAM2, TGM2, ZMAT3, MARK4, GZMK, CAMK2N1, HSPD1, BOP1, IFNG, TSR1, SRGN, ELK3, PABPC4, SPTBN1,
PLAT, DKK1, KRT17, IL2RB, SERPINE1, PDLIM1, PTCH1, LAMC2, CCT8, DALRD3, DRAP1, PDCD11, WDR46, P4HA2, GSDME, MPRIP, NKG7, CAV1, MTA1, DSP, DLC1, ACTG2, GZMB, RUBCN, PWP2,
TRAP1, COTL1, ABCG1, HSP90AB1, CCND1, PHLPP1, PFKP, UTP14A, GPR171, FGFR3, SEC14L1, MMP12, FOSL1, ADCY7, DUSP5, NSMF, SERPINB6, PLA2G2A, MICAL1, TFF1, PWWP3A, LRRFIP1, AKAP12, EFHD1, FLNB,
HBEGF, COL4A5, SMTN, CREB3L2, CCN1, SLC25A37, SAT1, PLAU, PRF1, NOC2L, SERPINB5, PSMD2, CADM1, AXL, PMEPA1, ARAP2, DUSP6, AIM2, GPC3, EIF5A, F13A1, JAG1
